Organism: Homo sapiens
Source: Enrichr library RNAseq Automatic GEO Signatures Human
Set type: genes differentially expressed between conditions of a GEO RNA-seq study

Up-regulated or higher (250):
GOLGB1 ERRFI1 LETMD1 FBXL20 RASGRF1 TMEM101 VPS13C GREB1L STT3B AFF4 SPACA9 TRIM38 WDR31 TULP4 PRXL2A TLCD4 GABARAP PLXNA2 ZNF808 KMT2C VPS13D ANKRD13A BRD10 USP30 LCOR
CNGB1 SCARB2 CCPG1 ZC3H6 ABCC6P1 XDH KLHL27 MAGI3 TCAF1 KRT19 PINK1 HES4 PRSS8 TRIM68 C6orf89 MEIS2 CCDC186 FBXO34 TMEM187 HECTD4 SNX13 PROM2 DDHD2 KLHL24 KIAA1217
SCAPER PIAS1 ZNF28 TPD52L1 NRXN3 RP11-295K3.1 UPK2 FANK1 MYO9A ZNRF2 VPS35 BLTP1 FNIP1 TMEM54 SLC35D2 FMO5 INVS BDKRB2 BAHCC1 AHDC1 RIPOR1 HSDL2 OSBPL9 KIF13B TTC23
SLC10A7 CADM1 FAM120B PCDH11X TNRC18 CUL4B ZNF277 NEBL CTD-2245F17.3 ARL5B ANKRD12 ATP8B1 MDK TANC2 DSP CREBRF ERC1 SRR DHX32 BBOF1 TEAD1 ARHGAP5 MYO6 CACNB3 CPD
LAMA1 BMF BBS2 KIF16B OPHN1 SYNJ1 HOXB2 RALBP1 NRIP1 DIP2C KRT8 LY6E IGIP NF1 MBD5 ZNF555 ZNF12 TBC1D12 MED13L HIVEP2 HERC1 DAG1 SAMD8 CLDN4 ASAH1
CCDC146 FUT8 NATD1 HECA ERMP1 H1-0 TMEM123 APOBEC3G ESYT2 TTC17 FSTL1 PPP1R9B SYNGR1 TMEM131 HINT3 KDM6B AFAP1 GOLGA4 IGBP1 UBE2H HSPG2 DOCK1 CCNDBP1 ZNF266 ARHGAP32
PPP1R3B CLCN5 LAMB1 PTPRF BACH1 CCDC191 TP53INP1 PPARA REV3L SLFN5 PLA2G4A TMEM144 ATP11A SERTAD2 CTNND1 JHY DCAF10 GALNT11 EFNB2 SPG11 PKP2 PRKCH MAN2B1 TFAP2C CAMK2D
SNX18 IGSF3 KMT2E ARSG TMEM120A ELF2 HMBOX1 SLC9A9 CLCN3 ZSCAN20 PATJ FOXK1 TNS3 TTC3 TCAIM PJA2 TRIQK MXRA8 RBL2 USP53 GSK3B KLF3 ALDH3B2 HEPH TMPRSS13
CPVL IGF2 NBPF20 EPHB3 STX17 RAP2C CPNE1 OPRL1 FAM89A ZNF701 MPP7 ARNT SEPTIN6 HMGCL GATA3 ZNF516 ZNF518B SLC30A4 ATRN ZFHX3 EPN3 STX7 ZFYVE1 APAF1 TVP23C-CDRT4
KDM5A AHNAK ZNF823 NSD3 DNAH1 TMEM245 AKAP6 ZKSCAN1 LCA5 NBR1 FURIN ATP2B4 TFAP2A ZNF816 SPNS2 HAPLN1 SNX2 BMPER DENND5B IER5L DSC2 RAB11FIP1 MECOM ADAM17 SH3PXD2A

Down-regulated or lower (250):
PSAT1P1, TMEM26, PYCR2, C1orf94, ATP10A, DLGAP3, HSP90AB2P, SEPHS1, GDAP1, TMEM39B, KCTD8, FOXB2, ARC, EIF5AL1, PUS1, CALN1, GET1P1, MFAP4, SFXN5, EMC9, NSUN5, ZFHX2, EBNA1BP2, TTBK1, ETV3L,
RASL11B, ZDHHC22, POLR2J4, SHC3, MMP25, GLYCTK, MAMDC4, IRAK3, TRMT61A, TEAD2, POU3F4, HES6, AIMP2, LRFN4, NOC4L, GPATCH4, HMX2, DPYSL4, MRPS12, SPIB, SNRPGP2, HBA2, TRIM54, HAUS7, RP13-104F24.1,
CHGA, IDO1, RRP1, LCK, ASNSP1, GDF3, WDR4, EEF2KMT, MAGOHB, GNG3, MPV17L2, ERBB2, ITPRIPL1, C11orf98, TARBP2, ZNF668, MYOZ3, PITPNC1, SENP3, YJU2, SHISA3, PHC1P1, AK4, NUDC, SYN1,
GLB1L3, FAM120A2P, DOHH, SSTR3, WDR74, NLGN4X, ADCY8, SERPINB3, TIMP4, ICAM3, ITPA, METTL1, RBM19, H2AZ1, ZBTB3, RP11-404K5.2, LAMC3, HMGA1P1, C5AR1, PIPOX, WDR77, TNFRSF11A, IFFO1, PKLR, WIF1,
NANOG, AGMAT, SORBS2, CTD-2537I9.19, LIMD2, ENTR1, MON1A, DNAJC7, GTPBP3, KLHL4, JPH4, P2RX1, DBN1, SIT1, HTR1A, CFAP95, DPH2, CRYGEP, CH25H, TSHZ3, CRIPTO3, PRELID3A, NANOGP8, ADAMTS4, SEH1L,
DOK3, TLCD1, HES3, AC012512.1, POLR2F, FDX2, KLHL25, GRWD1, PFDN6, SERPINB4, ATAD3A, ADAMTS8, SNAPC4, HSPA8P1, OTUD6B, ACTL8, CTD-2545M3.6, HESX1, RP3-461F17.3, MYBBP1A, VSIG10, DPF1, SLC38A5, CLC, ADCY2,
GLIPR1L1, NME4, FAM220CP, TM4SF18, SEMG1, CHAC2, CRYGD, GRTP1, MYC, SLC30A3, ACAP1, NOP2, SURF2, RP11-424C20.2, PPP2R5D, RPL12P38, MFSD2B, DAGLA, PRELID1P1, EMX1, FLAD1, TRMT1, NOL12, FOXD3, TMEM201,
CTRL, HS3ST2, ZACN, ATAD3B, PRDM14, DDX55, RBM14, RRP12, GAL, CCDC137, EXOG, SETD4, ADGRG2, EMG1, SEZ6, CACNA2D1, IVD, VWCE, DES, PLA2G3, VGF, CGAS, WFIKKN2, RHOH, TERF1,
NCDN, FTSJ3, ITPK1, GAR1, PIGW, P2RX5, PDZD4, FARSA, TRMU, NPR1, CXCL5, ARMC6, IFRD2, CXCL3, ZBTB9, POLR3G, FGFBP3, SNRPEP2, PAPLN, TNFRSF8, BEX1, ARHGAP22, CAMK2N2, MYH2, TMEM151B,
DPPA5, HSPA8P8, MGAT4C, GNA14, ZSCAN2, OSBPL10, ACTR5, PSPC1P2, HGH1, SMPDL3B, SNRPFP1, NMB, TP53, CTC-479C5.12, PHF19, PRR22, LRAT, PDE6G, ERVMER34-1, FAM124A, PLPPR5, ARHGAP4, TIMM10, MRPS26, SS18L2

Gene set: Nephronal Pluripotent Renal-Vesicle Formation GSE75711 1
Study: GSE75711
